Set: PKD2
Species: Homo sapiens
Database: Harmonizome dataset LINCS L1000 CMAP CRISPR Knockout Consensus Signatures
Description: polycystic kidney disease 2 (autosomal dominant). This gene encodes a member of the polycystin protein family. The encoded protein is a multi-pass membrane protein that functions as a calcium permeable cation channel, and is involved in calcium transport and calcium signaling in renal epithelial cells. This protein interacts with polycystin 1, and they may be partners in a common signaling cascade involved in tubular morphogenesis. Mutations in this gene are associated with autosomal dominant polycystic kidney disease type 2. [provided by RefSeq, Mar 2011] (NCBI Entrez Gene Database, 5311)
Link: https://ncbi.nlm.nih.gov/gene/5311
Set type: gene perturbation
Association: gene-gene associations by differential expression of gene A following perturbation of gene B
Measurement: gene expression by L1000 assay

Increased expression (249):
SLC38A1, CFD, ABCG2, MT1H, TNC, SLC30A1, CFH, ZBTB16, RBM47, DPP8, SCGB2A2, HEPH, COL15A1, TGFBR3, COL4A5, MT1X, MXI1, MT1G, ACKR3, SRGN, TAOK3, APOD, PALLD, NFIB, TCIM,
FCGBP, DMD, SLC1A3, FABP4, LITAF, KRT17, IGF2BP3, COMT, ARHGEF40, IFNGR1, EIF1AY, INHBB, DIO2, CRIM1, MT1HL1, TMEM267, NAMPT, SERINC5, CREG1, MT1F, TFPI, CHGB, CP, MT2A, CREB3L2,
FGB, COG5, PCDH9, ADAMDEC1, NTRK2, COL4A6, CAV1, HTATIP2, COL3A1, TWF1, CXCL5, MAOA, SH3BGRL, ABHD3, AKR1B10, FABP1, SEPTIN10, NT5E, KYNU, SDC2, HSD17B4, SELENOP, VCL, TMED5, CD99,
PWP1, GLA, ADAM9, PCNA, SYNM, ZBTB35, RHOF, TENT5A, AMIGO2, TPD52, PSMD10, PTHLH, MBNL2, CHN1, EMC2, SORBS1, TAB2, IMPA1, KRT81, BASP1, AFF1, NPTN, CSGALNACT1, MMP12, SLC26A3,
KRT14, E2F2, AQP3, EDEM1, DST, POSTN, CAV2, MSX1, PERP, CLCA4, CXCL13, HHEX, MT1M, ASPH, ERMP1, CYP26B1, COL5A2, IRS2, RIN2, LRP4, GNE, WASHC4, SLC2A5, MELK, TNFSF10,
GAL, GSDME, EIF4G1, GRB7, TM4SF20, FNDC3B, ZFC3H1, PJA2, KCTD5, PTPRK, NXT2, PTBP2, FKBP11, C8orf33, PAPSS1, HBP1, TJP1, TMEM100, PLA2G2A, TNFRSF1A, RTN4, HSD11B1, SPARCL1, CHD9, TSC22D1,
PLOD2, STX4, PDLIM1, HOPX, FEZ2, GNG12, TP63, CXCL6, MATN2, CPS1, THSD7A, PIAS1, PRMT3, PLTP, ME1, GLUD2, ERAP1, TG, PCSK5, CYP1B1, LPP, GALC, PLAU, GABARAPL2, PPIP5K2,
HMGCS1, GUCA2A, KCTD9, CAAP1, CLU, KRT23, MPDZ, MAGEA3, RAPGEF2, KRT7, VPS28, ARHGEF12, HEATR1, BCAP29, FERMT2, GLUD1, DENND4C, COL14A1, GMFB, CCDC68, MYO10, COQ10B, VSNL1, CXCL8, MAN2A1,
DLD, EMP1, ITPRID2, ARHGAP29, SGPP1, ST13, ACTG2, IGFBP4, SLC75A1, ZKSCAN1, PLPP3, CHMP5, CDIPT, TAX1BP1, GPM6B, HSD17B6, ZFR, RBM26, UAP1, DDX21, PPIC, HSPB8, CCL4, SCRG1, MCCC2,
HS2ST1, VPS4B, TBC1D31, ACSL4, DMXL1, TMBIM6, PIR, ATP6V1A, DSP, LMO3, MED13, PIGB, FRZB, UGDH, PPFIA1, IGFBP1, SERINC1, MT1E, MLLT11, MAPK6, INSL4, SLC25A13, DNAJC6, TMEM106B

Decreased expression (250):
EPHX1, IGFBP2, SERPINA1, EIF5A, TFPI2, DACH1, ASRGL1, SRC, CCL20, RASGRP1, MLF1, GSTP1, GNAS, MYH10, PDZK1IP1, ARMCX1, RFC2, CFI, IFITM3, ARID4A, RNASE1, H1-0, ICAM2, RIPOR2, EMX2,
CEMIP, NMU, FOLR1, CACNA2D2, MAP4K4, CLDN10, NQO1, PDP1, SORT1, LTF, PTGIS, SCD5, THBS1, AUTS2, PLXNA2, CXCL12, RPL10, CHMP4A, TEX10, GPX4, MRPL23, PNMA2, ZBTB18, ACP5, ESR1,
SV2A, SFTPD, PTPN3, NPTX2, CYP4B1, GPX1, ATP5F1D, AK1, CCP110, ATF5, RHOB, MDK, SLC3A1, FCN1, PLAAT3, UQCR11, EPCAM, AKR1C3, NBL1, LCN2, SNRNP25, ABHD17A, ERGIC3, GYPC, NANOG,
SLC44A4, CIT, COA3, PLLP, RAD23B, KLK11, SERPINB6, NARF, PAK1, POLR2L, VCAM1, SCGB2A1, LYZ, MLPH, FBXO21, GAMT, PLAT, OPHN1, ECM1, GALNT6, PCYT2, FIS1, ANXA6, SGK1, MRPL20,
TECR, AKR7A2, PPM1H, ZNF593, LGALS2, CST3, SARS1, CYB561, MSLN, TRAPPC2L, PRMT1, TUBB2A, GALNT11, THBS2, ARPC1A, CAPN3, CD52, FLRT3, C19orf53, EEF2, ALDH1A3, CDC34, TSPYL5, POLR2E, FAM149A,
PSRC1, C21orf91, NPC2, BCL11A, NDUFB7, PITX3, PROM1, CTSH, TIMM8B, HDAC9, PLAAT4, MGAM, POLR2I, RHOBTB1, MEX3D, RGS4, LSM7, MOXD1, RAB15, RPS5, PPP1R3C, AKR7A3, RETREG1, NUTF2, ODC1,
TAF10, ANO3, ARMC9, SLC25A11, ATP8A1, MEF2A, EEF1A2, GUK1, ST6GALNAC2, HRAS, SCAND1, CLEC7A, THY1, ZW10, AKAP8L, RPS14P3, TYRO3, GMPR, TAF15, ATP6V0E2, DYNLL1, CDH2, MTHFD1, ITGBL1, CHD8,
HSD17B10, CD200, LDLRAD4, OLFM4, GNAO1, BEX1, AP1S1, DHCR7, RGS3, ENTPD6, PRKAR2B, PAIP2B, NRGN, MRPL12, PRUNE2, BCR, BIN1, CYFIP2, VCAN, EDF1, POU5F1B, CRISP3, CDC20, IFRD2, DPY19L2P2,
EVI2A, NXN, SDC1, RIPK4, WFDC2, PYCARD, CPB1, SLIRP, NDUFB2, PITPNC1, MGP, ESRP1, KLF2, ETFB, CRYM, ADISSP, KCNS3, MAGED1, CHN2, PPP1R7, MYRF, RPA2, DACT1, PRMT5, TEAD4,
KHDRBS3, EML1, SERPINE2, PIN4, ARPC4, RAB3B, TP53, FOS, CCDC85B, BEX4, PTK7, LAMP3, ATG101, PHLDA1, TIMM9, HLA-DQA1, RARRES2, BSPRY, SH3TC1, AHCY, AKAP12, QPRT, RALY, RNF167, COL2A1
